Gene list: CPC007 VCAP 24H-vorinostat-10.0
Species: Homo sapiens
Database: Enrichr library LINCS L1000 Chem Pert
Set type: genes differentially expressed after treatment with a drug or compound
Resource: https://clue.io/

Up-regulated or higher (145):
AASS ACAD8 ACAT2 ACKR5 ADCYAP1 ADH5 AKAP9 AKR1C2 ALAS1 ALDOB AMDHD2 ANGPTL2 ANK1 ANKMY1 ANKRA2 ANP32A ANXA11 APBA1 APIP APLNR APLP1 APOE ARF3 ARHGAP28 ARPP19
ASIC2 ATP2B1 ATP5F1D ATP5MJ ATRX ATXN10 AVP B9D2 BAP1 BAX C11orf71 C1orf35 C2CD2L CA12 CACNA1D CACNA1I CALCRL CCHCR1 CCNA1 CCNA2 CDC14B CELSR3 CERS4 CFH CHIT1
CHMP6 CHRDL1 COL1A1 CORO1A CPN2 CREBBP CREBZF CRH CTSS DCTD DDX52 DHRS12 DLGAP4 DMTN DNAH6 DNASE1L3 DNMT3L DPM2 DPT DTL DYNLL1 DYRK1B EDDM3B EDEM3 EIF2D
ELP3 ENPP1 EPS8 EVC EXOG FAM168B FAM234B FAM53C FAS FBXO38 FBXO5 FIS1 FOXC2 FOXG1 FOXO4 FRS2 FUS FUT4 GADD45A GALNT3 GAP43 GDF10 GHR GNAI3 GNAQ
GOLGB1 GTF2E2 GTSE1 GULP1 H2AX HES1 HLA-DRA HSPH1 IKBKB ITGB3 KCNK1 LAMA3 LAP3 LGALS4 MAP3K4 MAPKAPK5 MELK MFF NOTCH1 NPBWR2 NR2F6 PLPBP PMP22 PMPCA PNLIPRP2
PRKCQ PRY PSMD9 PTK2B PTPRC PTPRF RAB3GAP2 RARB RHOV SKIC2 SLC17A7 SLC25A14 SLC2A6 SPAG7 SPRED2 ST3GAL6 TMEM230 TMEM97 VWA7 ZNF586

Down-regulated or lower (170):
MFNG DMAC2L TGM1 IL22RA1 BTN3A1 CPNE1 AKR7A3 CAND2 H2AC8 CALML3 SHB GPR161 KNG1 CBX4 GLRX VPS72 BRD4 IL6 FUBP1 ADD3 NIBAN1 DKFZP434A062 LILRB3 ARL4A CDHR5
ECPAS KBTBD11 EED ME2 PPP1CA BIN1 NUP210 OXCT1 CDC16 CDV3 CCNL2 B3GALT1 MYBL2 SRC GK CCDC81 CASP6 DDX43 CLCA1 ADGRE5 ACTR5 TATDN2 CROCC ARMH3 STXBP1
RBM48 CD44 ITIH4 DEGS1 GABPA ATP2B4 BAD CDKN1C DICER1 ASGR1 ACTR2 CRISP3 INVS CYP2A7P1 CYP1A1 FBXO11 CLIC3 SNCA KCNK15 EFCAB14 SMNDC1 MOG TRIB1 AJAP1 COL5A1
APC2 ANXA2P3 CAND1 AAMDC HR44 THAP11 DIAPH1 MYL9 DAXX NPAS2 KIAA0319L DCAF7 APAF1 AURKA TIMM17B CD24 ING1 PAH SYNRG CNOT6 CDC14A INF2 GART UBE3B SNRPD3
CRIPT BLOC1S1 ZMYM2 HILPDA ACSBG1 FERMT2 CACNG2 SPTAN1 MMP2 ACVR1 ERLIN1 CLU DNAH17 CDKN2D KCNJ14 LYRM1 CDC42EP2 LINC01565 ZC2HC1C ATP8B2 EPHA4 FGFR2 CPSF7 HUWE1 CR2
HSPA1A AGPAT5 HSPG2 ACTB CAMK2G TMEM242 FTSJ1 AKT1 NAV2 BBIP1 P2RY13 PTPRK AASDHPPT GPATCH3 DIP2C GAPDH GLOD4 GID8 PAFAH1B1 KCNJ13 FBLN2 TRAPPC6A AMD1 ASB1 PTPRB
CLINT1 EPAS1 EIF1 KARS1 CCNH MYO1F DDX6 EAF2 DUSP4 G6PC2 CYP2W1 ULK2 TG KIAA0485 STAT5B ACSL5 ASTE1 NR2E1 HNRNPL TUBB6
